# RANGRF

Organism: Homo sapiens
Source: CM4AI KOLF21J CRISPRi Gene Perturbation Atlas, Harmonizome

Up-regulated genes (277):
A1CF, ABCA5, ABCB1, ABR, ACRBP, ACTR3C, ADAM21, ADAM29, ADAMTSL2, AKNAD1, AKR1C2, ALDH3B2, ALG10B, AMIGO2, ANGPTL5, ANKHD1, ANKRD61, AOC1, AQP1, ARFRP1, ASB10, ASB17, ATM, ATP2B4, AURKAIP1,
AVPR2, BCAN, BFSP2, BGN, BIRC3, BOLL, BRDT, BTNL9, C10orf53, C2orf78, C7orf57, C8orf74, CAAP1, CACNA1S, CARD18, CCDC13, CCR7, CCR8, CCSER1, CCT5, CD19, CD274, CD28, CDC20, CEP295NL,
CFAP65, CHIT1, CHRNG, CISH, CLCN1, CLCNKB, CLEC19A, CLEC1A, CLRN1, COL17A1, CPB1, CPSF1, CRACDL, CRHR1, CSAG3, CSDC2, CST1, CTAGE15, CTSF, CTXND1, CYP4F12, DBX2, DCAF4L1, DDX53, DEFB1,
DEFB131A, DEFB134, DNAI2, DPF3, DPP7, DYNLRB2, ECM1, EIF3G, ERMN, EZR, FAM90A1, FFAR4, FLVCR1, FNDC8, FOSB, FOXO3B, FPR1, FSCN2, GABRR3, GALNT1, GCA, GCNT3, GCOM1, GDPD4, GJC2,
GP5, GPN2, GPR55, GPRASP3, GPX6, GRAMD1B, GRM5, GRXCR2, GSTA4, H2BW2, HAMP, HLA-B, HLA-DQA2, HMGB4, HTD2, HUS1B, HYPK, ICAM2, IL17REL, IL40, IL6, IRX5, ISLR, ITGB7, ITPKC,
KCNJ4, KCNJ6, KCNJ9, KCNU1, KDM6B, KLHL10, KLHL41, KLK15, LACC1, LAMB4, LAMP3, LCN15, LOC124903233, LOC124906010, LRRC72, MAB21L3, MAP3K6, MAP3K7CL, MB, MEOX1, MEPE, METTL23, MGAT4A, MPL, MRFAP1L2,
MRLN, MSGN1, MSLN, MTMR14, MTUS1, MUC5B, MYH7, MYO16, MYZAP, NANP, NEK1, NEK5, NFILZ, NHLRC1, NKAPL, NLRP6, NOC4L, NPIPB8, NTRK1, NUDC, NYAP2, OIT3, OPRL1, OR10G4, OR11G2,
OR2A5, OR2B6, OR52E5, OR52N4, OR52P1, OR5B12, OR5V1, PAG1, PATE2, PAX8, PCDHB5, PDCD1LG2, PECAM1, PENK, PIGZ, PIWIL1, PLA2G2C, PLCH1, PLCZ1, PLGLB1, PLIN4, PNMT, PNOC, PPP1R16B, PPP1R3G,
PRIMA1, PRR22, PRSS36, PSORS1C1, PSORS1C2, RIMBP2, RNF115, RNF17, ROPN1B, RPS6KA4, RRP9, RTL9, RTP4, SAFB2, SAP130, SCNN1G, SDR16C5, SEC14L3, SELP, SEPTIN14, SERPINA6, SERTM2, SFRP5, SH2D6, SHBG,
SIDT1, SIM1, SLA2, SLC17A8, SLC22A11, SLC22A16, SLC25A41, SLC29A3, SLC2A2, SLC38A3, SLC5A11, SLC6A17, SPATA25, SPATA46, SPI1, SPOCK2, STEAP4, STON2, SYCP1, TAFA3, TARBP2, TDO2, THEM5, TMA16, TMEM217,
TMEM38B, TMEM86A, TMIGD3, TNFRSF19, TNFSF10, TRIM28, TRIM55, TRPV6, TSSK6, TTC22, TTC24, TUBB1, UBE2U, UBE4B, UBXN10, UCN, UQCC3, USP26, USPL1, VCAM1, WNT9B, WWC1, YBX3, ZC2HC1B, ZC3H11C,
ZIC4, ZNF816
